Organism: Homo sapiens
Source: Enrichr library LINCS L1000 Chem Pert
Set type: genes differentially expressed after treatment with a drug or compound
Resource: https://clue.io/

Up-regulated or higher (31):
CLINT1, GOSR1, IGF1R, ADAP1, RBMS1, CD47, AHNAK, CLSTN3, C2orf72, HOXA11, PAN2, BRAP, SMAD3, ADD3, BNC2, ACAA2, DFFA, VAT1, NFX1, DNAJA2, FBXW10B, NTRK2, GPC4, ADRA1A, QTGAL,
WIPF2, FOXF1, GPATCH1, ASMT, HLTF, ATXN7L1

Down-regulated or lower (38):
ATP2B2, DLEC1, PSG3, ANGPT2, ADCK2, SMARCA4, ALPK1, OPLAH, SYNRG, IGF2R, ESRRA, FAM149B1, MAGOHB, CD84, SMYD3, TBXA2R, NRIP3, ABCD3, CEP85, MTCL1, TM9SF1, CORO1A, CDKN1B, CFLAR, CDK19,
BECN1, GATA3, LHCGR, AHCYL2, OR10J1, CPNE6, AURKA, NPM1, CMPK1, IL6ST, BDH2, ZNF329, GMNN

Set: CPC014 SKB 24H-s1018-10.0
